Organism: Homo sapiens
Source: CM4AI KOLF21J CRISPRi Gene Perturbation Atlas, Harmonizome

Up-regulated genes (240):
TTC22 ARRDC1 SFRP1 LCP2 CBLIF CHSY3 MYOC CGB2 OR52K1 PLAUR HTD2 GPR52 GOLGA6C EXOC3L4 IGFL3 SVOP CHST4 CDSN PFN4 CTSF AKR1D1 ZBTB49 BHLHA9 TSPAN8 CCN5
ANGPTL6 HBZ SIM2 TTLL8 OR7A17 HCLS1 GRM6 SIDT1 GBP2 SLC51B RAC2 ZBED6 ITGAL REM2 SLC25A45 LRG1 ZNF575 SLC6A2 CX3CL1 MYL4 SELP PPIL3 DRC11L AKR1C2 LIG4
CENPH DBNDD2 KLHL41 C1orf141 HAL PRICKLE4 INKA2 SACK1H KCNJ9 WNT16 SLC13A2 AQP9 SPATA4 PMS2 OR8D4 CACTIN RSPH4A TAF11 TAS2R5 PF4V1 RNF183 LRRC25 BCAP29 SCG2 GC
TREX2 FAM167A ADGRL1 NUBPL C2orf78 SRSF5 JMY ALAS2 SPIB EXT1 CFAP418 RNF113B CD6 C20orf204 RPL17 IL12A MED19 PRR33 HPX MUC13 NPHS2 CDCP2 NCF1 CYP2A6 PROX2
SPNS2 AMHR2 GPR179 GJC2 GOT2 BICRA CCSAP DEFB134 USP50 OXER1 SLC9A3 PLEKHS1 MPP4 GRK1 DNAJC21 TLX3 SELE ACSM2B KRTAP4-1 LMCD1 CYB5A CATSPERZ ANGPTL5 OSGEPL1 CORO6
LGR6 CREB3L3 GALNTL5 OR5H2 NUDT15 WDR97 CLEC4E OC90 PGCKA1 SH3RF1 STAB1 R3HDML GPRC5C POLR2L SAMD7 EBI3 AOC1 TRPM4 GJD4 C1QTNF9B COX7B2 NOD2 CD86 SCD5 EIF4B
BTN1A1 CXorf58 NWD2 CD28 PLA2G5 CCDC38 C9orf85 HMGN2 ABCB11 AKR7A3 GNLY DUSP29 CFB BRF1 TMEM63A TSPO GPR150 HMGCL UBE2QL1 GJB1 EPO NR1H4 EMC1 MBNL3 DGKD
FOLR1 KCNK15 TFAP2A OR51B5 HEPHL1 AXL NAPSA MAGEB6 PLA2G4E GBA3 BMX APLNR ZSCAN5B GAREM2 LORICRIN SYCP2 STC2 SLCO4A1 ERO1B C4orf54 MRLN HSD17B1 RHOJ LHPP NXF3
ADAM29 VXN LRRN4CL PCDHGA3 TNXB RSL24D1 GAPDHS XKRX PNPLA7 ZNF593OS TMCC2 MUC7 DYNLT4 TXNDC2 SLC22A11 ECM1 C2CD4B MUC6 PKD2L1 UBA7 CHL1 RPL37 TDO2 GDF9 LMO2
ZC2HC1A ALDH3B2 TTR IL33 CCDC198 TPCN1 DMXL2 RNF151 KCNJ4 DTD2 PRCC H2AC21 HIC1 EDDM3A DCTD

Silenced gene: CXXC4
